Organism: Mus musculus
Source: Enrichr library RNAseq Automatic GEO Signatures Mouse
Set type: genes differentially expressed between conditions of a GEO RNA-seq study

Up-regulated or higher (250):
Zbtb18, Emp2, Atp1b3, Gm42669, Bhlhe41, Ube2c, Rab20, Hcls1, Hs6st1, Gm6619, Cxcl2, Apobec3, Gm11225, Slc39a2, Gm4034, Mrc1, mt-Atp8, Tmem123, Hipk3, Gm42785, Gm17078, Arsb, Usp17la, Slc30a4, Pelp1,
Rps12-ps3, Tfap2a, Sass6, Rcn1, Naa50, Cd38, RP24-370L8.11, Or5j1, Eif4e, Kcnj14, Lipe, Rbm45, Rsl1d1, GM17615, Depdc1a, Pecam1, Pax5, Cxcl5, GM21897, Cebpb, Stambp, Zfp36, GM17555, Gm37102, Slfn4,
Ephx4, Mtrnr2l7, Tnfaip2, mt-Atp6, Marchf1, Gm21854, Tnfrsf26, Tmem185b, Mall, Sh3tc1, Frmpd3, Hmgn2, Cps1, Alg1, H2-T10, Gm9742, Mmrn1, Or5p57, Gm9443, Gm3468, Tmem72, Tcim, Plac8, Gm6808, Hes1,
Tmeff2, Fam43a, mt-Nd6, Camk4, Fn3krp, Dcpp3, 5430401F13Rik, Srgn, Cd24a, Cd69, Usp25, Bccip, Jchain, Muc13, Cd44, Sycp1, Slc71a2, Syndig1l, Ccdc126, Bhlhe40, Nup54, Gm43960, Ifrd1, Alg13, Pigr,
Slc39a1, Gm13577, Herpud2, Serp1, S100a14, Slc45a3, Acnat1, GM10040, Tlcd3a, Efna1, Pign, Kctd12, Dnase1, Plekha2, Dusp23, Sik2, Sypl1, Eva1c, Fas, Col4a3, Oat, Tdp2, Cldn8, Cux2, Rps7,
Cenpc1, Caps2, Igf2bp3, Gpr37, Agap2, Nr4a1, Nek5, Mal2, AC182748.3, Pttg1, Pla2g7, Zfp260, Cabs1, Pdf, GM15662, Elf3, Cox7c-ps1, Dipk2b, Grik4, Prim2, Prr15, Yy2, Lrtm1, Syn3, Fcgr2b,
Gm14667, Igsf10, Rbm3, Gng5, AW822252, 4930432E11Rik, Sult2a1, Gm15304, Twist1, Slc23a2, Dcbld1, Bpifb9b, Umad1, Gbp6, Or4k1, Tpd52, Stmnd1, Dock10, Serpinb11, Tlcd4, Nanos1, Gid8, Bpifb9a, Csmd2, Igf2bp2,
GM21750, Ptpra, Slfn9, 9930111J21Rik2, Nr1d2, Rpl9-ps6, Krt15, Slc35f5, Ripor2, Golph3, Gng10, Or4p22, Kirrel3, 1700084J12Rik, Sec11c, Cks2, Ctsl, AI607873, Slc16a7, Sdhaf3, Man2a1, Gm17131, Ccdc180, Gm7337, Anxa4,
Pam, Klf2, Mx2, Yipf4, Gm28438, Dnase1l3, Pabpc1, Ak4, Acss3, Gm17132, Bpifb5, Serpinb7, mt-Nd5, Tada1, Katnbl1, Deptor, Ifit3, Jag1, Emp1, Or4b1d, Slc6a1, mt-Nd2, Ccdc50-ps, Etnk1, mt-Co2,
Six3, mt-Co3, Anp32b, 1110065P20Rik, H2-D1, Igha, Il11ra3, Myo6, Eif2a, Adam22, Atp2a3, Gm44487, H2-K1, Atp5mc2, Zbtb44, Lat2, Cdh17, Nox4, Gmds, Gm42927, GM21962, Gm18451, Pbx2, Krt19, Pcdha7

Down-regulated or lower (250):
Rad9b Bet1l Myom3 Thbs4 Ap2a2 Grm6 Mrpl58 Mzt2 Maf1 Rap1gds1 Apba1 Mtmr14 Thap7 Vegfb Pi4ka Cibar2 C1qtnf12 Adcy5 Lrrc61 Zpbp2 Rnf183 Nrbp2 Sbk1 Trmt2a Slc24a5
Grik5 Smco1 Ndufa12-ps Tsc22d1 Gm12338 Mt3 St6gal1 Nol7 Gm8355 Parn Eif4ebp3 Or51e2 C130050O18Rik Gtf3a Psmb5 Kcnj4 Tuft1 Tstd2 Fam131a Ripk1 Gm28551 Gm15427 Nacad Pcp4l1 Dennd6b
Ttc38 Duxbl1 Ccdc85b Glb1l2 Sgk2 Nphs1 Tmem160 Zfpl1 Esam Mrpl23-ps1 Rassf7 Zfp593os Ccdc170 Hgs Mbl2 Klc4 Tmem150c Hyal2 Serpina3n Pcsk6 Mau2 Adissp Gm12191 Or12k5 Or5h18
Xpnpep3 Lyst Itm2c Gm4925 Romo1 Dpysl3 Hmga1 Wdr91 Mink1 Chil6 Abhd12 Tmem108 Rit2 Pcdha1 Ctnnb1 Palm Hras Rab3a BC049352 B4galnt4 Exosc7 Chmp2a Atp6v1b2 Cacnb1 Rnf6
Nt5m Dda1 Gm14165 Fez2 U2af2 Crmp1 Mark2 Sgta Cmtm7 Lsm4 Gm11149 Dynlrb1 Mob2 Cdh24 Dgkk Yif1b Tmem269 Gdi1 Ube2s Arfgap2 Trim45 Vps37c Or51p1 Hspbp1 Adamts9
Sec24c Rpl10-ps3 Phf10 Ciao3 Mapk13 Or4c105 Ccdc137 Tsnaxip1 Pmm1 Mpz Smim1 Tmem254 Agtr1a Map1s Lrrc15 Rps23-ps1 C9 Prmt2 Jakmip3 Itpk1 Pkm Csnk1d Phospho1 Wfdc3 Gm10288
Or2t48 Grik2 Or52l1 GM20503 Stub1 Ptgds Plekhh3 Sdk1 Zfp46 Gm3488 Ddit3 Hdac11 Tpgs1 Stmn4 Crot Ccl21f Plekha4 Cdkn1a Dpf2 Pdxk Nicol1 Gm9790 Padi3 Stmn3 Arsi
Cpsf1 Xylt2 Mocs2 Tpm3-rs7 Bpifb6 Kif1a Cox4i1 Ccno H4c4 H2al1a Tmem63b Ssx2ip Ces1d Syn2 Rflnb Kcnmb3 Wbp1 Cbx7 Fzr1 S100a5 Vcp Ap2a1 Slc24a2 Gpr156 Arvcf
Gm8186 Impdh1 Cox8b Rnf114 Gm26712 Sh3tc2 Zfyve27 Pebp1 Or10v9 Icmt Xpo5 Ldb1 Lgi4 Pam16l Dalrd3 Prpf4 Tmprss5 Gpx6 Scn3b Fbxw5 Gm8797 Ptprn Siah3 Rnf208 Rps12l1
Acap3 Serp2 Gm27029 Pspn Kirrel2 Tspan4 Dlg2 Zfp664 Chst8 Hdac5 Rasgrp4 Mef2b Jph2 Srd5a2 Slit1 Trim66 Zfp821 Acadvl Cant1 Rps12-ps4 Itih2 3110021N24RIK Hic1 Smpd5 Dppa3

Gene list: Trap-Seq Newly Olfactory Closed GSE157101 1
Study: GSE157101
